CPC009 A375 6H-BRD-K24686773-10.0
Homo sapiens, Enrichr library LINCS L1000 Chem Pert

Set type: genes differentially expressed after treatment with a drug or compound
Resource: https://clue.io/

Up-regulated or higher (31):
PPFIBP2, TBC1D9B, DTNA, ASB4, SOS2, MTMR1, PPP2R5D, INPP5B, HTR5A, HUS1, AKAP13, IQGAP1, SGF29, RASGRP2, TANC2, NABP1, PDE4DIP, WASHC3, PPIA, ITGBL1, KCNMA1, HAVCR1, CLCNKB, NFIB, HDGFL3,
CCL2, LOX, PSMD10, IL16, NRP1, TCP10L3

Down-regulated or lower (23):
- APRT (adenine phosphoribosyltransferase)
- BABAM2 (BRISC and BRCA1 A complex member 2)
- APPBP2 (amyloid beta precursor protein binding protein 2)
- CCL5 (C-C motif chemokine ligand 5)
- BNC1 (basonuclin zinc finger protein 1)
- ADRB3 (adrenoceptor beta 3)
- CD55 (CD55 molecule (Cromer blood group))
- TNFRSF4 (TNF receptor superfamily member 4)
- ABCF3 (ATP binding cassette subfamily F member 3)
- DNPH1 (2'-deoxynucleoside 5'-phosphate N-hydrolase 1)
- AMDHD2 (amidohydrolase domain containing 2)
- NTRK2 (neurotrophic receptor tyrosine kinase 2)
- ESS2 (ess-2 spliceosome associated protein)
- CYLD (CYLD lysine 63 deubiquitinase)
- ESRRA (estrogen related receptor alpha)
- BTC (betacellulin)
- BAMBI (BMP and activin membrane bound inhibitor)
- RBM15B (RNA binding motif protein 15B)
- EHMT1 (euchromatic histone lysine methyltransferase 1)
- ACSBG1 (acyl-CoA synthetase bubblegum family member 1)
- CDK2 (cyclin dependent kinase 2)
- DPY19L2P2 (DPY19L2 pseudogene 2)
- HNRNPH2 (heterogeneous nuclear ribonucleoprotein H2)
